# GPR156 knockdown 96h A549

Organism: Homo sapiens
Source: Enrichr library L1000 Kinase and GPCR Perturbations
Set type: genes differentially expressed after knockdown, knockout, mutation or overexpression of the named gene
Resource: https://clue.io/

Up-regulated or higher (300):
BTBD7, GPR15, TBC1D22B, RNF2, ZC3H7B, PGRMC2, TTLL5, GNAT2, REG1B, CYLD, RAB40AL, PCDHGA11, ZNF696, GP5, LRRC3, FTSJ3, TIMM8A, BTG4, CTNNB1, RPS6KB1, PPY2P, GRB7, VN1R1, ZMAT5, LAMB4,
RPL3, EVI5, LOC100127886, ZNF221, SCARB1, OPRM1, NR6A1, ZNF471, PI4K2A, TAPT1, PCDHB17P, NPBWR2, GRK4, LBP, MLNR, KDM5A, ZNF440, CIDEC, XRCC4, CPSF4, ATP8B3, WNT1, MSH4, ZNF343, LPAR4,
AMELX, MGC2889, ZNF74, MLLT10, TTTY2, CHD7, PRKAA2, SYCE1L, ITGAL, IL9R, RBMY2FP, STK38, GARNL3, RPS2P45, DNAJC15, OGA, USP34, IGF2R, KLF8, MROH9, ZNF287, CDKL5, IMPG2, KRTAP9-9, CCDC81,
ACKR5, AP1G1, MBTD1, PPIP5K1, KIR3DS1, RORB, MYL12A, ABCC10, LARP7, DLX4, ZNF816, HES2, ST3GAL2, ELOVL5, OR3A2, EDA, NABP1, CCDC33, TNR, RAD52, TACR3, ZNF81, CHEK1, MRPL41, CALM2,
RPL5, NRDE2, NADSYN1, RPL13P5, SIKE1, TUBGCP5, ATRX, KCNIP2, GPATCH4, CNTN2, EEF1G, F2RL2, CCNK, HTR7P1, TMEM143, RAD17, P2RX2, CACNB2, KIAA1661, ZFHX2, PRLR, SLC25A42, DENND6B, CPA2, NAG18,
CPLX2, BMAL1, GOLGA6A, MLXIP, SLC52A1, SYNGR4, COL9A2, MLLT1, ZBTB7A, SMG1, KIZ, LOC202181, MAPKAPK2, STYXL1, LOC400084, H2BC11, TSC22D3, NPRL3, H2AC16, FAM215A, VENTXP1, FOXD3, KRTAP1-3, TMEM53, PLA2G2E,
MBD3, VPS33A, TRMT44, CNR1, ANKRD1, FAM174B, VPS13D, VSIG4, CRIP1, PCSK1N, ADAT1, DDX49, XCR1, ZFC3H1, RSPH14, PIK3C2B, ZFR2, CBFA2T2, ACSBG1, RECK, ATXN2L, NUDT7, FRAT2, ZNF41, PDE6H,
NRAP, AP4E1, RNF208, TNFSF15, SMPD1, LOC100508797, ZNF224, LDHA, TREM1, VCX2, PDE7B, CRACDL, ZNF197, RREB1, TAS2R10, TMEM144, MTARC2, GPR68, ITGB1BP2, GCA, CRYBA1, MTTP, ITGAX, MORC2, PTTG2,
DYRK2, SLITRK3, RBFA, CDADC1, SEZ6L, SARS2, RAP1GAP, TCAF1, DDR1-DT, LRRC19, CDK4, RTF2, RABGGTA, IQCE, RAB28, PHF3, ADRB3, DENND4C, NF2, AOC4P, IKZF1, CRYBA2, FBXW4P1, TRMT9B, OGFR,
DOP1A, RHD, SNAPC4, CSF3, NDUFAF7, NEURL1, KRTAP2-4, SLC6A7, HUWE1, LOC100170939, OR12D2, NR2C1, ASPH, WDR73, ADRA1D, WNT11, RXFP3, PKD1P1, BCLAF1, DNAJC17, CEP290, NDUFAF5, CYP4F2, PART1, CDC14A,
GCK, SLC23A2, GPX5, NUCLEOLIN, BTN2A2, SSUH2, HABP4, HS3ST3B1, LY6G6E, USH2A, DUOX2, MED14, RHBDL1, DIPK1A, EGR4, PTGIS, VPS8, PLA2G2F, RGS19, TAS2R7, HPS6, CUL9, PIK3CB, UBE2D3, SOS2,
PCBP2, LRP1B, MYB, RAVER2, TXNIP, SLC4A5, SLC1A6, GPR22, ZNF322P1, CRP, VIPR2, SERPINA10, SHH, RBM12B-AS1, TNP2, SLA, KLHL24, CLCNKB, PIEZO1, APMAP, ABHD6, GPR88, WRNIP1, SYT12, PDLIM3

Down-regulated or lower (300):
PCSK6, USPL1, PIGQ, ALG3, LOC100507630, SLC12A4, POU6F1, SIRT7, PIK3R4, PPIB, RPS3, FCRL2, CRISP2, KLK13, IL17RC, SPHK2, DCLRE1B, TNP1, TUBA3D, C11orf16, NSL1, STAG2, GPR19, HTR6, FGF16,
PROCR, IL36R, RAD51AP1, NDUFA9, PCBD1, SYDE1, UBE2V2, CROT, JAK2, WDR12, NCAPD3, ACAD10, TBC1D29P, MBD1, AK2, PFDN1, ZSWIM8, TIMM22, RER1, ZNF764, ALOX12, LILRA6, PHB2, ATRNL1, TEDAR,
CSNK1G3, MYL10, MIS18A, ENTPD6, PSPC1, CRYGC, PRPF19, SLC38A2, CYP4A22, GLE1, SEC24C, ABCC8, RPAP1, NDEL1, PPP1R17, SIRT3, BCHE, ARHGEF4, PSMB6, RAD51D, SPG7, UNC5C, POLD2, KHDC1L, OR12D3,
CACNG5, TFAP4, PNMA2, BRF1, WDR76, APEX1, KAT8, CAND1, HOXC13, SLC7A8, FASTKD3, MGAT2, ULBP2, H2BC6, SERPINA4, NME1, SCRIB, TRMO, CYP2A7P1, COL19A1, BCL2L2, OCRL, ACP6, TKT, HTR3B,
KLHDC10, PCLAF, PRKN, KLHL36, RAB27A, ORC2, GDAP1L1, NGFR, TRPM8, RPS29, PACSIN2, DLEU1, KISS1, PGRMC1, MAP4K2, COX10, NUP107, FBXO22, TRAIP, TGDS, THOP1, LRAT, UGT8, BRD7P3, PRORP,
ADAM20, IER2, DMTN, RAB30, AKAP8, PSMC3, PRM2, KAZN, NENF, ZNF408, PIGC, H2AP, DNAJC9, KRT81, NPRL2, PHF7, ARL8B, LTB, PTPN9, ACTN4, LMNA, FCGR2B, RPL24, NIF3L1, SPTLC1,
PSMD1, ASF1B, STOML2, DTYMK, SEMA4F, MYO3A, MAP3K10, INPPL1, RAB1B, SEMA6B, AMBRA1, TPT1, MYO1C, CRYBB2, TMEM94, RPL31, FOXM1, CENPO, GPT, CAMK2B, RNF121, DOCK10, ZNF646, NTSR1, C11ORF48,
HTR5A, AKAP4, WDR55, QSER1, ZFP37, ACTR5, BORCS6, SDHC, FUZ, CCNB1, INSL6, LOC80054, GSTM2, KLK6, DSC3, CEP97, SLC5A5, HDAC7, AVP, PLPPR2, FLRT2, KDM2A, HNRNPR, LLGL2, GPR31,
ANK1, ETV1, PGGT1B, FOXP3, TREX1, DSCC1, TPI1, ITGA10, ARNT, NKRF, TRAF2, RIPK2, RPS12, PARD6B, PPRC1, RGS17, DPF3, NRIP3, RPL23, UCP3, PLEKHA5, LZTS1, NPM3, PBLD, BHLHE41,
PHOX2B, EHBP1L1, NSD3, GJC1, IPPK, MYH13, HUNK, RFC4, DHRS7, PSMB5, KCNC3, DMWD, HAUS5, CABP2, BCL3, KCNC2, ARID4B, NDC1, NDUFA10, UBE2D2, MADCAM1, HGC6.3, EMC3, ASTE1, MBTPS2,
CDX4, CH25H, PFN1, SOCS3, SMAD6, AQP2, GSG1, SS18L2, LDHB, COLGALT2, GMEB1, MOB4, SPEF1, SLC13A2, RPL18, MTHFR, IFNA7, NT5E, TM2D1, CMPK1, HNRNPUL2, EPS8, RTL8A, CRYBB2P1, PROZ,
L3MBTL1, ENDOU, RANBP6, UTP20, SMG5, TUBA4A, RPL37, BAG4, TUBGCP2, ZWINT, DHODH, SLC38A1, SPCS1, C1QBP, KCNK7, ATP1B1, DR1, GDF15, WDR33, DHPS, MED27, RAD51C, GABRR1, TEDC2, TXNRD1
